Organism: Homo sapiens
Source: Enrichr library LINCS L1000 Chem Pert
Set type: genes differentially expressed after treatment with a drug or compound
Resource: https://clue.io/

Up-regulated or higher (67):
- ABCG1 (ATP binding cassette subfamily G member 1)
- ABHD2 (abhydrolase domain containing 2, acylglycerol lipase)
- AGR2 (anterior gradient 2, protein disulphide isomerase family member)
- AKR1C1 (aldo-keto reductase family 1 member C1)
- AKR1C2 (aldo-keto reductase family 1 member C2)
- AKR1C3 (aldo-keto reductase family 1 member C3)
- APOD (apolipoprotein D)
- CAMK2N1 (calcium/calmodulin dependent protein kinase II inhibitor 1)
- CD59 (CD59 molecule (CD59 blood group))
- CELF2 (CUGBP Elav-like family member 2)
- CEMIP (cell migration inducing hyaluronidase 1)
- CPD (carboxypeptidase D)
- CST1 (cystatin SN)
- DAB2 (DAB adaptor protein 2)
- DEPP1 (DEPP autophagy regulator 1)
- DNAJC12 (DnaJ heat shock protein family (Hsp40) member C12)
- DRAM1 (DNA damage regulated autophagy modulator 1)
- DUSP4 (dual specificity phosphatase 4)
- EDN3 (endothelin 3)
- EFNA1 (ephrin A1)
- ELF3 (E74 like ETS transcription factor 3)
- ERBB3 (erb-b2 receptor tyrosine kinase 3)
- FNDC3B (fibronectin type III domain containing 3B)
- FXYD3 (FXYD domain containing ion transport regulator 3)
- FZD10 (frizzled class receptor 10)
- FZD7 (frizzled class receptor 7)
- GAB2 (GRB2 associated binding protein 2)
- GRN (granulin precursor)
- HERPUD1 (homocysteine inducible ER protein with ubiquitin like domain 1)
- IDH2 (isocitrate dehydrogenase (NADP(+)) 2)
- IER3 (immediate early response 3)
- IKZF1 (IKAROS family zinc finger 1)
- IRS2 (insulin receptor substrate 2)
- KLHDC2 (kelch domain containing 2)
- LAMP2 (lysosome associated membrane protein 2)
- LCN2 (lipocalin 2)
- LIMK2 (LIM domain kinase 2)
- LXN (latexin)
- MAN1A1 (mannosidase alpha class 1A member 1)
- MAP4K4 (mitogen-activated protein kinase kinase kinase kinase 4)
- MECOM (MDS1 and EVI1 complex locus)
- MME (membrane metalloendopeptidase)
- MSLN (mesothelin)
- NDRG1 (N-myc downstream regulated 1)
- NEDD9 (neural precursor cell expressed, developmentally down-regulated 9)
- NINJ2 (ninjurin 2)
- PAM (peptidylglycine alpha-amidating monooxygenase)
- PCNA (proliferating cell nuclear antigen)
- PDCD4 (programmed cell death 4)
- PERP (p53 apoptosis effector related to PMP22)
- RAP1GAP (RAP1 GTPase activating protein)
- RARRES1 (retinoic acid receptor responder 1)
- RHOB (ras homolog family member B)
- S100P (S100 calcium binding protein P)
- SAT1 (spermidine/spermine N1-acetyltransferase 1)
- SATB2 (SATB homeobox 2)
- SERPINB1 (serpin family B member 1)
- SLC12A2 (solute carrier family 12 member 2)
- SNAI2 (snail family transcriptional repressor 2)
- SOD2 (superoxide dismutase 2)
- TNFSF10 (TNF superfamily member 10)
- TRD (T cell receptor delta locus)
- TRIM29 (tripartite motif containing 29)
- TST (thiosulfate sulfurtransferase)
- WIF1 (Wnt inhibitory factor 1)
- WIPI1 (WD repeat domain, phosphoinositide interacting 1)
- ZKSCAN1 (zinc finger with KRAB and SCAN domains 1)

Down-regulated or lower (43):
- AK1 (adenylate kinase 1)
- ANP32E (acidic nuclear phosphoprotein 32 family member E)
- ARL6IP1 (ARL6 interacting reticulophagy regulator 1)
- AURKA (aurora kinase A)
- BIRC5 (baculoviral IAP repeat containing 5)
- CCN1 (cellular communication network factor 1)
- CCNA2 (cyclin A2)
- CCNB2 (cyclin B2)
- CCND3 (cyclin D3)
- CD81 (CD81 molecule)
- CDC20 (cell division cycle 20)
- CDKN3 (cyclin dependent kinase inhibitor 3)
- CENPA (centromere protein A)
- CENPF (centromere protein F)
- CKS2 (CDC28 protein kinase regulatory subunit 2)
- COL5A2 (collagen type V alpha 2 chain)
- DEPDC1 (DEP domain containing 1)
- DLGAP5 (DLG associated protein 5)
- EGFR (epidermal growth factor receptor)
- ENO1 (enolase 1)
- GLIPR1 (GLI pathogenesis related 1)
- HMGB2 (high mobility group box 2)
- IGHD (immunoglobulin heavy constant delta)
- IGL (immunoglobulin lambda locus)
- KIF20A (kinesin family member 20A)
- NEK2 (NIMA related kinase 2)
- NETO2 (neuropilin and tolloid like 2)
- NMU (neuromedin U)
- NUCKS1 (nuclear casein kinase and cyclin dependent kinase substrate 1)
- PLK1 (polo like kinase 1)
- PTMA (prothymosin alpha)
- PTTG1 (PTTG1 regulator of sister chromatid separation, securin)
- S100A2 (S100 calcium binding protein A2)
- SET (SET nuclear proto-oncogene)
- SPP1 (secreted phosphoprotein 1)
- TACC3 (transforming acidic coiled-coil containing protein 3)
- TCL1A (TCL1 family AKT coactivator A)
- TRA2B (transformer 2 beta homolog)
- TUBB4B (tubulin beta 4B class IVb)
- TUBB6 (tubulin beta 6 class V)
- UBE2S (ubiquitin conjugating enzyme E2 S)
- USP13 (ubiquitin specific peptidase 13)
- YKT6 (YKT6 vesicular SNARE protein)

Gene set: LJP005 SKBR3 24H-AZD-6482-10
